Organism: Homo sapiens
Source: Harmonizome dataset Carcinogenome Chemical Perturbation Carcinogenicity Signatures
Set type: small molecule perturbation
Association: gene-small molecule perturbation associations by differential expression of gene following small molecule perturbation
Measurement: gene expression by L1000 assay

Increased expression (299):
HBA1, LOXL1, AGR2, GAA, FAT1, STK10, IRF9, TNIP1, VAT1, RALGDS, GHR, FHL2, TGFBR2, SLC2A6, POLD4, UBE2L6, IL1B, ADRB2, NOP53, CYP2J2, SMAD3, RAB21, BLCAP, MVP, NPDC1,
SLC10A3, PTK2B, NT5E, NOL3, AVEN, ST6GALNAC2, TNS4, CALCOCO1, RABAC1, FAM50A, EDN1, FCHO1, MICAL3, TPM1, EIF3L, TMEM53, APBB2, IGF2BP2, LTBP4, OR10H1, KCNA5, PACS2, SVEP1, TGFB1I1, PLP2,
TMEM43, MUC2, ELMO3, STX4, CRELD2, GEMIN8, TSPAN4, DHRS1, SEMA3G, GDI1, GFUS, RAP1GAP, IRF3, NRIP2, GIPC2, RAI2, SQOR, VEGFB, GSTA3, CLTB, LGALS4, TLCD3A, STARD5, GZMM, MFAP5,
DAAM1, COL17A1, OR10J1, NOPCHAP1, TAF5L, SLC27A3, DCAF4, BACH2, CBX7, SNAI2, ZNF696, DOCK1, SETBP1, TSC2, LMF2, SCCPDH, BSDC1, GRAMD4, JAG1, MAPK7, SPATA20, NOX1, APP, RBM41, FRYL,
THBS3, BPHL, ATP7B, TM9SF3, PROS1, PYCARD, ITGB4, ERVMER34-1, IGBP1, ZC3H12A, BCL11A, PTPRK, GJB5, ARSA, MFGE8, KIAA0040, SLC2A11, CD160, TMEM35B, ALG12, SH2D3C, DUSP7, OTC, GUCY2C, MYL9,
NBEAL2, TAAR5, GYPC, PDE5A, SMPDL3A, AMIGO2, SLC35A1, CCL14, ARHGAP25, CAMK2N1, INPP5D, MSI1, APEX1, MEP1A, CES2, OLFM4, TNFSF15, EEF1A2, MYH9, FAXDC2, TMCC2, MNT, CHST15, ATOH1, GRHPR,
PCNT, IDUA, EIF4ENIF1, HMGA2, BTBD7, EEF1B2, POM121, ANGPTL2, DGCR8, LRP10, ZHX3, ZNF611, PALM2AKAP2, TBX21, DES, S100A13, EYA1, MMP23B, STUB1, GNAZ, RAB36, CD247, TNXB, PTGIS, STXBP2,
IKBKE, GRINA, APOL3, DNAJC4, FBXL8, HDAC5, MOSPD3, CTSF, LSP1, PBLD, EPS8L3, SLC16A2, ALDH5A1, AHDC1, POGLUT1, DKK3, NKG7, NFATC2IP, ASIC1, CSNK1E, ST13, TCTA, VPS51, ZNF667, CYP2C19,
DDR1, ZBTB7A, SGCB, ITIH5, KIF13A, PRR7, NR5A1, EXO5, GYPB, INSM1, CHMP4B, MEAK7, PDGFA, PRDM12, RHEX, GPR161, TMEM40, PWP1, PVALB, LDOC1, ECH1, ZYX, PLCB3, CACNA1H, ZNF155,
EXD3, INO80B, SLC2A1, RHBDF1, PLXNB1, ATP10B, LPA, SMC6, PLN, SARM1, LRRK1, RHBDL1, RECK, RPL10A, CIDEB, PLA2R1, MCC, JAG2, NUAK1, FILIP1L, KLF11, LALBA, CX3CL1, OLFML1, BTN3A3,
KEL, C2CD2, PLA2G2F, RNF125, PLEKHG3, FHL5, USP36, PLXNB3, CPSF7, FBXW4, KDM6B, AMT, CBY1, TIMP2, PITPNB, PRR14L, ITGA1, SBF1, FMNL3, KIR2DS2, TRIOBP, LRP5, SLC22A2, TAB1, XDH,
ABL2, KLF1, CAVIN1, TEK, PGAP4, RHBDF2, OLFML2A, ZNF665, APBA2, METRN, PPP1R14D, YIPF3, ROGDI, GPR137, SCGN, PSME1, PLEK2, STX2, DOK7, NAGLU, USP27X, CUTA, ABHD14A, HTR3B

Decreased expression (290):
PLK1 UBE2C CDC20 KIF14 KIF20A CCNB2 CCNA2 PSRC1 CDK1 GDF15 BIRC5 TOP2A CBR3 ADI1 AURKA CENPA DEPDC1 NEK2 DLGAP5 RPA3 CDCA3 KIF4A LBR SPAG5 OIP5
GTF2A2 STMN1 TPX2 CCNB1 CDKN3 FOXM1 YKT6 NLRP2B EZH2 PBK SLC35B1 HJURP NUSAP1 AURKB TTK NEIL3 HMMR PIMREG CLPX CD320 GOLT1B MAD2L1 NCAPH PPP2R3C PCCB
ASPM CEP55 PRC1 KIF23 NCAPG2 CCNF SPC25 RACGAP1 S100A4 DDIT4 KIF11 NCAPD2 ITGAE MNAT1 TACC3 PARPBP KIF18A SPDL1 SHCBP1 DCK RPL39L CDPF1 TROAP UBE2V2 TMEM267
EXOSC8 ASF1B MLLT11 HMGCS1 CDCA8 BORA PSMG1 COQ3 CGRRF1 ZWILCH KIF18B SDHB CDC25C LOC112694756 DHX29 SUV39H1 FIRRM MSMO1 TRIB3 HMGB2 CCNC PARP2 CEP70 B4GAT1 DBF4
PSMD2 SLIRP ECT2 MARCHF5 BASP1 SNRPA1 TRIP13 ACOT9 POLE2 CKS1B ETV1 TLK2 MKI67 MYBL2 PALS1 TK1 NR2F6 ANP32E NDUFB3 NDC80 MTMR2 HOXA5 SLC25A46 ARID4B CETN3
HAT1 TMPO CKAP2 ATP1B1 RPP30 KCTD9 RNASE7 CDC6 PLK4 CKS2 TMCO1 DCP2 SMC4 ARL6IP1 CENPN ITGB3BP MED21 PCMT1 APOO UBE2S KIF22 APOBEC3A_B IMPA1 GTPBP8 LOC128966597
POLR2K HACD3 DTYMK GRAMD1B SKA1 USP39 PRDX4 ZWINT CKAP5 DDX39A LDHD LSM4 ATP6V0B SRBD1 KLHL7 GIN1 FER UCHL5 GPN3 TCERG1 CEP76 CHI3L2 RRM1 TP53RK ATP5MF
DNAJC9 PTTG1 OXSR1 PGAM4 YME1L1 KDM3A NUP155 SRPRB MFN1 ZNF143 RAB5IF PDSS2 INSIG1 SERP1 ERAL1 NCAPG SSR3 ECD POLG2 NCBP2 FAIM BLTP3B COX7A2 MTMR6 CLTC
MKLN1 RPAP3 SELL PAIP1 BLMH CHRNA5 BRIX1 KIF2C RFC3 SBNO1 CDC23 SEC61B PPM1D NT5C2 ACAA1 CYCS SLC25A40 SESN1 KPNA2 ASF1A DBR1 RIPPLY2-CYB5R4 LSM5 MCM10 KIFC1
LOC128125822 ERCC6L ANXA7 AQP4 TOMM6 TIMP1 GTF3C3 IDE GMNN FASTKD3 SPA17 TAF9B ECHDC1 MTHFD2 ACTR6 ARGLU1 LSM3 CR2 PHGDH CASC3 ARHGAP19 ZNF226 PSMC4 IL13RA2 JPT1
TEFM CHORDC1 PCDHB16 CEP43 MRPS16 IPCEF1 PRKAA1 S100A2 GOLGA7 PROSER1 TSPYL5 NPR2 KIF20B TFG THAP11 PRR15L RFC4 TECR H2AZ1 GPN1 PSMD14 PSMB6 MRPL44 SLC4A1AP CENPC
COMMD3-BMI1 CAB39 BCCIP IBTK TBPL1 VPS45 ZNF211 KIF15 DCLRE1A ARPC5 NMI ZNF528 POT1 SNRPG POLA2

Gene list: CRCGN016_MCF10A.WT.HP_24H:K11
wortmannin 3.33 um perturbation at 24 h in MCF10A.WT.HP (Carcinogenome)
